Set: CPC006 A375 24H-simvastatin-10.0
Species: Homo sapiens
Database: Enrichr library LINCS L1000 Chem Pert
Set type: genes differentially expressed after treatment with a drug or compound
Resource: https://clue.io/

Up-regulated or higher (48):
- BABAM2 (BRISC and BRCA1 A complex member 2)
- ASGR2 (asialoglycoprotein receptor 2)
- CNOT6 (CCR4-NOT transcription complex subunit 6)
- EBP (EBP cholestenol delta-isomerase)
- ARID4B (AT-rich interaction domain 4B)
- BRCA2 (BRCA2 DNA repair associated)
- GNL3L (G protein nucleolar 3 like)
- DUSP22 (dual specificity phosphatase 22)
- ADGRE5 (adhesion G protein-coupled receptor E5)
- ASPH (aspartate beta-hydroxylase)
- TANC2 (tetratricopeptide repeat, ankyrin repeat and coiled-coil containing 2)
- APOC4 (apolipoprotein C4)
- MRM2 (mitochondrial rRNA methyltransferase 2)
- DST (dystonin)
- LSM14A (LSM14A mRNA processing body assembly factor)
- CD55 (CD55 molecule (Cromer blood group))
- IGF1R (insulin like growth factor 1 receptor)
- SYNRG (synergin gamma)
- CDKN2D (cyclin dependent kinase inhibitor 2D)
- ATP2C1 (ATPase secretory pathway Ca2+ transporting 1)
- TALDO1 (transaldolase 1)
- ADAP2 (ArfGAP with dual PH domains 2)
- AGBL5 (AGBL carboxypeptidase 5)
- CSPG4 (chondroitin sulfate proteoglycan 4)
- ECEL1 (endothelin converting enzyme like 1)
- BRD3OS (BRD3 opposite strand)
- DMPK (DM1 protein kinase)
- CRY2 (cryptochrome circadian regulator 2)
- PTBP2 (polypyrimidine tract binding protein 2)
- CDK10 (cyclin dependent kinase 10)
- EI24 (EI24 autophagy associated transmembrane protein)
- AICDA (activation induced cytidine deaminase)
- CHKB (choline kinase beta)
- BCLAF1 (BCL2 associated transcription factor 1)
- ALDH1A3 (aldehyde dehydrogenase 1 family member A3)
- CIAO1 (cytosolic iron-sulfur assembly component 1)
- FZD9 (frizzled class receptor 9)
- LILRA6 (leukocyte immunoglobulin like receptor A6)
- BNC1 (basonuclin zinc finger protein 1)
- MARS1 (methionyl-tRNA synthetase 1)
- AKT1 (AKT serine/threonine kinase 1)
- CEP57 (centrosomal protein 57)
- DBH (dopamine beta-hydroxylase)
- APOE (apolipoprotein E)
- RAB27A (RAB27A, member RAS oncogene family)
- ZNF862 (zinc finger protein 862)
- APPBP2 (amyloid beta precursor protein binding protein 2)
- TWF2 (twinfilin actin binding protein 2)

Down-regulated or lower (21):
AURKA, BATF, C8orf44, CASKIN2, CDC42, CHRNA4, CLK4, CPNE3, CRK, DDX5, EZH2, FOLH1, GMFB, GPX7, GRN, GUCY1A2, IFNGR1, INPP1, RPL39L, SNTB2, TAFAZZIN
